POLR3K
Homo sapiens, Harmonizome dataset LINCS L1000 CMAP CRISPR Knockout Consensus Signatures

polymerase (RNA) III (DNA directed) polypeptide K, 12.3 kDa. This gene encodes a small essential subunit of RNA polymerase III, the polymerase responsible for synthesizing transfer and small ribosomal RNAs in eukaryotes. The carboxy-terminal domain of this subunit shares a high degree of sequence similarity to the carboxy-terminal domain of an RNA polymerase II elongation factor. This similarity in sequence is supported by functional studies showing that this subunit is required for proper pausing and termination during transcription. Pseudogenes of this gene are found on chromosomes 13 and 17.[provided by RefSeq, Jul 2010] (NCBI Entrez Gene Database, 51728)

Link: https://ncbi.nlm.nih.gov/gene/51728
Set type: gene perturbation
Association: gene-gene associations by differential expression of gene A following perturbation of gene B
Measurement: gene expression by L1000 assay

Increased expression (250):
TNC, CCNF, RGS10, RFNG, EXT1, GRB7, LIMCH1, WNT5A, CNPY3, PPP1CB, NME4, CHI3L1, AQP3, FASN, EMP2, RGS1, TACSTD2, NEBL, TRPS1, ANOS1, PRG2, EFEMP1, SNAP25, TRIM2, MDFIC,
RPS4Y1, PPP1R1A, CD48, VEGFA, PPP1R3C, PTPN13, ST6GAL1, SRSF6, COG7, CLC, KIF20A, GALNT10, RTN1, SLPI, KCNS3, NUDT4, CIAO3, CYP1B1, CXADR, TGM2, TIMM9, TOR1A, FABP4, C19orf53, THAP11,
NUSAP1, PKP4, SLC14A1, UBE2C, NTS, TFPI2, LMO3, CCNA2, PLOD2, SHB, NINJ2, RPS5, TLCD3A, KLF5, CA12, WIF1, TOR3A, LCN2, SRGN, GPX3, DEFA4, MAPT, OLFM1, TBC1D9, G0S2,
CRYM, GLO1, UGCG, ALDH1A3, ALCAM, MAN2A1, NOL3, AMIGO2, CBFB, RLIG1, CFH, P4HB, SCGB1D2, HMG20B, POLE2, RPIA, MIOS, EVI2A, LOX, PPP2R3A, CALML3, COG2, BUB3, C14orf132, ABHD10,
NEDD9, H2AZ2, DMTF1, SFTPC, FRG1, LAMP3, DLGAP5, TMEM243, CST6, COX17, PPP3CA, DHRS3, SEPTIN10, SNCA, PFDN5, KCNJ15, TESC, CD44, VWA5A, NOTCH3, CEP15, NDNF, POLR1D, RPL14, AQP4,
RGCC, RAB33A, GALNT11, ENO2, DUSP2, PXMP2, TSPO, SIM2, RAB25, CCNB2, LRRC17, PAK1IP1, TIAM1, NOX4, UROS, GMFG, EDN1, SH3YL1, CENPE, EIF1AY, HPF1, SUB1, MAL, MCUB, MECOM,
PPA2, IFRD2, HLA-DMB, MSMO1, CDCA4, SLC5A6, TCEA1, FRZB, EPX, ABCC4, SCUBE2, HSD17B4, ARNT2, UBE2E1, NPAS2, SNRNP25, LPAR1, SCNN1B, SUSD4, DCXR, LOXL2, ADRA2A, SPOCK1, MLPH, ALDH4A1,
SCD, SKIC8, CRISP3, MBOAT2, COX7A2L, ACD, HMGB2, DLEU1, SHROOM2, DAAM1, ORC1, AQP1, DOK5, STARD13, SPCS3, COX16, PIN1, SS18L2, CAV1, LTBP2, WWC1, ENPP4, RPA3, ARMCX2, WWTR1,
PDLIM3, ARHGEF10, HS3ST1, TMED3, SDC1, HEY1, RCAN1, RAB21, MRPL9, BBOX1, NRCAM, SCGB2A2, RFX5, HSDL2, PEX2, SMYD3, PRIM1, HJURP, RAMP1, ASPH, NVL, MKKS, NQO1, BIRC5, SLC24A3,
PPP3CB, NELL1, RPL10A, CD52, MEA1, IGFBP5, ACP3, SIVA1, IER2, EIF3L, CENPU, NRGN, AURKA, UQCRQ, THYN1, CENPF, ABCC3, SLC47A1, LAMTOR2, HAS2, TFRC, PIMREG, MREG, CMPK1, P4HA1

Decreased expression (247):
LGALS3BP DLK1 RELB TLR4 ALDH1A1 IL32 MAGEA3 GSTA1 KRT18 TUBB2A TIMP1 ASS1 IFI27 IGFBP2 PLA2G2A DCLK1 TMEM176B PRAME SELENOP NEAT1 PEG3 PRKAR2B S100A10 STK10 LYN
TNFSF10 EIF2S3 CXCR4 RHOBTB3 HIPK3 EIF5 FABP1 CHP1 SERPINF1 PHACTR2 SPATS2L TFF3 HSPA1A APOA1 PRSS3 HMOX1 POLG2 COL6A1 SIRT3 PLIN2 SLC16A1 MXRA7 CHKB TRIM22 ZEB2
ANPEP CILP MARCKS MBOAT7 CFB DYNC1LI2 CMAHP COL6A2 PCP4 DMXL2 MMP2 KLF6 DNAJA3 RNPS1 MELK ZG16 MBNL2 APLP2 MUC2 CDKN1A ST6GALNAC2 CST3 DHRS2 PDGFD COLEC11
SULT1A1 DSP LGALS13 RNF19B ATP8B4 MAGED1 BSG SPINK4 KRT6A SLC26A3 TSPAN7 IFNGR1 CRISPLD2 LEF1 AEBP1 VNN1 SERPINB9 PRNP GCH1 NIT1 WT1 IKBKE SPINK2 AHCYL2 ABCB1
KRT19 IFI30 ARID4A UGT2B17 CD81 SERPINA1 HLA-DQA1 CTSB NID1 ADD3 SOX11 MAGEA11 GNA11 TMEM176A GPA33 IFITM2 CXCL10 TFF1 MAGEA12 OLFM4 TRANK1 PMM2 AP1S2 ADH1C CYBB
DNAJA1 ATP2B1 NSG1 KRT20 U2AF1 FBLN2 RTN4 JCHAIN YAP1 KLF2 AKR1B10 ZNF43 REV3L SLC18A1 SETD5 MYLIP CCP110 MARCHF6 IFITM3 DCN CASP2 IL13RA2 FMR1 PKP2 PARP12
SOHLH2 SPAG9 CHORDC1 SIAH2 SERPINB5 RAB1A PNMA1 GUCY2C HTATIP2 TSC22D1 MAN1A1 ACOT7 FAM117A MFGE8 GPX2 TCEAL9 ABAT MUC1 CYP3A5 KLF4 KRT17 GASK1B IFITM1 ATF7IP PRKCZ
ABLIM1 ETNK1 NADK PBLD NAT2 CAPRIN1 IFI6 HIRA USP11 TADA2A PIK3C2A HSPA4L CFD PPFIBP2 KRAS CYP3A4 TLE4 RCBTB2 CD14 GAREM1 NPM3 GDE1 GATAD2A ISG20 PROM1
OASL ACTB TMEM135 BEX3 SI FLT3 ZBTB35 TNFAIP6 HIC2 SULT1A2 UGT2B15 SAMD9 HEPH CXCL11 S100A4 CD151 MED17 LGALS4 NPIPB3 CCL8 AOX1 PSMD12 PTGIS AOC1 PLAGL1
SLC35G2 CCDC69 EIF5A BAG3 MAMLD1 PLAUR SEL1L3 SIDT2 CREB1 HOXB6 COL3A1 OLFML2A IQGAP2 BSCL2 MTM1 HDGFL3 SEPTIN6 STX3 ARL14 SDCBP BACE2 COL5A2
